BRD-K97863768_-666_MCF7_6.0_h_10.0_um
Homo sapiens, Harmonizome dataset LINCS L1000 CMAP Signatures of Differentially Expressed Genes for Small Molecules

Set type: small molecule perturbation
Association: gene-small molecule associations by differential expression of gene following small molecule perturbation
Measurement: gene expression by L1000 assay

Increased expression (16):
- AQP3 (aquaporin 3 (Gill blood group))
- CD47 (CD47 molecule)
- CEACAM6 (CEA cell adhesion molecule 6)
- EMP1 (epithelial membrane protein 1)
- FZD6 (frizzled class receptor 6)
- GPM6B (glycoprotein M6B)
- ITGBL1 (integrin subunit beta like 1)
- ME2 (malic enzyme 2)
- NARS1 (asparaginyl-tRNA synthetase 1)
- PRKCH (protein kinase C eta)
- S100A8 (S100 calcium binding protein A8)
- S100A9 (S100 calcium binding protein A9)
- TM4SF1 (transmembrane 4 L six family member 1)
- TNFSF10 (TNF superfamily member 10)
- TPD52 (tumor protein D52)
- TSPAN8 (tetraspanin 8)

Decreased expression (9):
CKB, SORBS1, LGALS1, MAOB, IDO1, PEG3, FOXO1, AKAP12, COL4A6
